Organism: Mus musculus
Source: Enrichr library RNAseq Automatic GEO Signatures Mouse
Set type: genes differentially expressed between conditions of a GEO RNA-seq study

Up-regulated or higher (250):
Nacc2, Dnmt3b, Hspa5, Gsdmd, Ccdc25, Pdia4, Lpin3, Ttc5, Bbs4, Tatdn3, Polr3k, Vmn1r90, Rfc3, Mmp19, Snx11, Hspa13, Aqp8, Tmem41b, Nrde2, Hsd3b7, Snx7, Shfl, Npas2, Mblac2, Dhx58,
Tbccd1, Fdps, Pter, Zfp157, Cyb5b, Sptlc2, Spcs2, Raet1e, Hdhd3, Insc, Pdcl, Irgm1, Spsb3, Sdr9c7, Alg2, Slc67a2, Exoc4, Tmie, Trmt5, Acly, Anks4b, Mcu, Txnrd3, Acot11, Dct,
Magt1, Amdhd1, Sigmar1, Ndufaf1, GM43738, Serpina12, Fbxo6, Akap17b, Dnajb11, Acad9, Fasn, Ikbke, Sqle, Parp10, Ca3, Zfp324, Cmtr1, Parp3, Srebf1, Afp, Rfx5, Atp2b2, Pgd, Exoc1, Sh3pxd2a,
Tff1, Hectd3, Slc60a2-ps2, Pex11g, Slc17a3, Tsc22d1, Slc22a30, Slc33a1, Exoc2, Shroom1, Insig1, Dus2, Bmal1, Elp2, Trim12c, Rigi, Fam149a, Crnkl1, Manf, Ostc, Rdh11, Mad2l2, Tm4sf1, Gimd1, Bco2,
Ppox, Chic1, Cldn2, Slc30a10, Hao2, BC004004, Gpn1, Epm2a, St6gal1, Capn2, Ficd, Tbcel, Lars1, Hyou1, Ubxn4, Stra6l, Mid1ip1, Atrip, Gpsm2, S1pr1, Gmppb, Srxn1, Eipr1, Ntrk2, Gpam,
Ctsc, Nudt7, Kctd7, Med8, Aldh1b1, Ifi47, Fdft1, Aox3, Btc, Cyp2u1, Bet1, Vtcn1, Dhx29, Fn3krp, 4930522L14Rik, Ethe1, Nudt1, Tex12, S100a10, Pdia6, Ifih1, Ccdc162, Rassf6, Ttf2, Parp9,
Psmd14, Cbs, Tlcd2, Leap2, Slc1a4, Jpt2, Mlx, Kynu, Hdac6, Plin3, Fam114a1, Cyp2c70, Miso1, Prkdc, Sack1f, Gale, Parp12, Sec23b, Kyat1, Gna14, Zfp810, Elp4, Pgm3, Nit2, Mup11,
Mlh1, Hspa14, Sec22a, Scfd1, Ufl1, Loxl4, Bloc1s5, Cdcp1, Gramd1c, Tcta, Camk1d, Cutal, Abcb11, Tiam2, Uba5, Trub2, Dusp19, Sdr42e1, Il13ra1, Olfml1, Pde9a, Septin9, Taco1, Mlec, Tjp3,
Svil, Psen2, Mvd, Ints2, Hsd17b2, Coq8a, Gjb1, Arsg, Calr, Trmt6, Uggt1, A1bg, Amt, Trim2, Top1mt, Ppm1f, Dhrs7l, Galt, Bbs10, Tmem18, Sytl5, Tmem167, Gm11437, Oasl1, Pnpla3,
Col15a1, Trim21, Slc10a2, Sc5d, Tuba1c, Arhgap24, Sdf2l1, Qrsl1, Abca2, Extl2, Exoc3, Psma1, Mdp1, Anapc4, Sgsm1, Pid1, Rnf144b, Hmgcs1, Gldc, Slc3a1, Slc35b1, Gask1a, Meak7, Fras1, Dpp3

Down-regulated or lower (250):
4930523C07Rik, A1cf, Abcb1a, Abhd15, Abhd6, Acaa1a, Acaa1b, Acadl, Acot1, Acot2, Acot3, Acot4, Acox1, Adcy6, Aifm2, Ak2, Ak4, Alas1, Aldh3a2, Alpl, Amigo2, Amotl2, Angptl4, Anpep, Por,
Atp5mc3, Bach1, Baiap2l1, Baz1b, BC023829, BC035947, Bcl2l13, Bnip3, Brap, Brpf3, Caln1, Cblb, Cebpb, Cerkl, Ces1d, Chd7, Chic2, Cipc, Clmn, Cnppd1, Cnst, Coq10b, Cpt1a, Crat, Cry1,
Cry2, Csrp2, Cyp2a5, Cyp2e1, Cyp39a1, Cyp46a1, Cyp4a10, Cyp4a14, Cyp4a32, Dbp, Ddhd2, Dgkd, Dio3, Dipk2a, Dlec1, Dnase2b, Dnmbp, Dsc2, Dusp3, Eci2, Eeig1, Ehhadh, Eif1, Elmod3, Enc1,
Enpp2, Fam234b, Fbf1, Fbxo21, Fbxo31, Fitm2, Flvcr2, Fmo2, Foxo1, G0s2, Gab1, Gadd45b, Gde1, Glt1d1, Gm13673, Gm15280, Gm15375, Gm15666, Gpat3, Grn, Grpel2, Gstt2, Gys2, Hectd1, Hspa1b,
Hyal2, Igfbp1, Igfbp2, Il15ra, Il1r1, Il6ra, Impa2, Ipmk, Irs2, Josd1, Jun, Klf11, Klf13, Klhl21, Krt23, Lgals4, Lingo4, Lmo7, Lonrf3, Lpcat3, Lpin2, Lrp4, Mafb, Maff, Map1lc3b,
Map3k13, Map3k5, Marchf5, Marcksl1-ps4, Marveld1, Mcrip2, Mef2d, Mknk2, Mnmip1, Mroh6, Mrtfb, Mycl, Naa60, Nampt, Nceh1, Ndel1, Nfe2l1, Nfkbia, Ngef, Nhlrc2, Nmrk1, Npc1, Nr1i2, Nr1i3, Nrg4,
Nt5dc2, Nup62cl, Osbpl5, Paqr7, Parp16, Pck1, Pcp4l1, Pde6c, Pdgfrl, Pdk4, Pdxk, Peds1, Peli2, Per1, Per2, Per3, Pex11a, Pgm2l1, Pi4ka, Pigp, Pim3, Pitpnm2, Pla2g6, Plbd2, Plce1,
Plekhg3, Plin4, Plin5, Plk3, Rbp4, Ppara, Ppm1l, Ppp1r3g, Ppp2r2d, Rab30, Rab43, Ralgapa2, Rbpms, Rdh9, Rhbdd2, Ric1, Ripk4, Rorc, RP23-234F23.1, RP23-354L18.6, Rufy4, Rusc2, Sftpa1, Sik1, Sirt3,
Slc15a4, Slc16a5, Slc16a7, Slc17a8, Slc22a5, Slc23a2, Slc25a20, Slc25a32, Slc25a34, Slc25a42, Slc25a47, Slc27a2, Slc7a2, Slc8b1, Smarca2, Sorbs3, Sord, Spc25, Sptb, Ssh2, St3gal5, Sun2, Susd1, Susd6, Syne3,
Tbc1d30, Tbc1d8, Tef, Them4, Tk1, Tmem131l, Tmem140, Tmt1a, Tmtc2, Tor1b, Tram2, Tspan4, Txnip, Ubb, Unc79, Usp2, Usp31, Vwa3b, Wee1, Zfas1, Zfp36l2, Zfp871, Zfta, Zkscan17, Zpr1

Gene list: Dietary Restriction Protects Age-Associated GSE92486 1
Study: GSE92486
